Organism: Homo sapiens
Source: Enrichr library LINCS L1000 Chem Pert
Set type: genes differentially expressed after treatment with a drug or compound
Resource: https://clue.io/

Up-regulated or higher (13):
NFIB ADRB1 KLHL35 SNTB2 KRIT1 GPRASP3 C6orf62 CDC14B DTNA RASA1 KLHL27 HAVCR1 PLP2

Down-regulated or lower (19):
ADCY9, AKT1, AMOT, ASAP2, ASGR2, BBS7, BRCA2, CALCRL, CDKN2D, DDR2, DNASE2, DTL, INTS3, L1CAM, PSMB5, RAP1GAP, ZNF821, ZNF83, ZNF862

Set: CPC005 VCAP 24H-cimaterol-10.0
